Set: CPC006 SKLU1 6H-curcubitacin i-10.0
Species: Homo sapiens
Database: Enrichr library LINCS L1000 Chem Pert
Set type: genes differentially expressed after treatment with a drug or compound
Resource: https://clue.io/

Up-regulated or higher (78):
- CCL25 (C-C motif chemokine ligand 25)
- TAOK2 (TAO kinase 2)
- HSD17B11 (hydroxysteroid 17-beta dehydrogenase 11)
- PRKAG2 (protein kinase AMP-activated non-catalytic subunit gamma 2)
- XIST (X inactive specific transcript)
- CDC14B (cell division cycle 14B)
- LAP3 (leucine aminopeptidase 3)
- NUCB2 (nucleobindin 2)
- IFNAR1 (interferon alpha and beta receptor subunit 1)
- PKLR (pyruvate kinase L/R)
- NBR1 (NBR1 autophagy cargo receptor)
- CCDC25 (coiled-coil domain containing 25)
- PPFIBP2 (PPFIB scaffold protein 2)
- TNK2 (tyrosine kinase non receptor 2)
- VIPAS39 (VPS33B interacting protein, apical-basolateral polarity regulator, spe-39 homolog)
- IL13RA1 (interleukin 13 receptor subunit alpha 1)
- GAPDH (glyceraldehyde-3-phosphate dehydrogenase)
- AKR1C2 (aldo-keto reductase family 1 member C2)
- BAZ2A (bromodomain adjacent to zinc finger domain 2A)
- ING1 (inhibitor of growth family member 1)
- TRIM13 (tripartite motif containing 13)
- HLF (HLF transcription factor, PAR bZIP family member)
- CYP2A7 (cytochrome P450 family 2 subfamily A member 7)
- ENPP1 (ectonucleotide pyrophosphatase/phosphodiesterase 1)
- KRT31 (keratin 31)
- ITGA4 (integrin subunit alpha 4)
- IRS4 (insulin receptor substrate 4)
- FBXL12 (F-box and leucine rich repeat protein 12)
- AP3S2 (adaptor related protein complex 3 subunit sigma 2)
- PNLIPRP2 (pancreatic lipase related protein 2 (gene/pseudogene))
- PMPCA (peptidase, mitochondrial processing subunit alpha)
- TBC1D1 (TBC1 domain family member 1)
- MIS18A (MIS18 kinetochore protein A)
- MAP2K2 (mitogen-activated protein kinase kinase 2)
- RARB (retinoic acid receptor beta)
- ECEL1 (endothelin converting enzyme like 1)
- MEIS3P1 (Meis homeobox 3 pseudogene 1)
- NR2F6 (nuclear receptor subfamily 2 group F member 6)
- ARHGEF3 (Rho guanine nucleotide exchange factor 3)
- ITGB3 (integrin subunit beta 3)
- KLHL20 (kelch like family member 20)
- COLQ (collagen like tail subunit of asymmetric acetylcholinesterase)
- ADCK2 (aarF domain containing kinase 2)
- ELAC2 (elaC ribonuclease Z 2)
- MTMR7 (myotubularin related protein 7)
- APOE (apolipoprotein E)
- GUCY1B1 (guanylate cyclase 1 soluble subunit beta 1)
- CCHCR1 (coiled-coil alpha-helical rod protein 1)
- APMAP (adipocyte plasma membrane associated protein)
- INF2 (inverted formin 2)
- MNAT1 (MNAT1 component of CDK activating kinase)
- ST3GAL6 (ST3 beta-galactoside alpha-2,3-sialyltransferase 6)
- NPBWR2 (neuropeptides B and W receptor 2)
- XK (X-linked Kx blood group antigen, Kell and VPS13A binding protein)
- AAGAB (alpha and gamma adaptin binding protein)
- KLF3-AS1 (KLF3 antisense RNA 1)
- KIRREL1 (kirre like nephrin family adhesion molecule 1)
- MELK (maternal embryonic leucine zipper kinase)
- PTK2B (protein tyrosine kinase 2 beta)
- TAF4 (TATA-box binding protein associated factor 4)
- EPS8 (EGFR pathway substrate 8, signaling adaptor)
- ADAMTS7 (ADAM metallopeptidase with thrombospondin type 1 motif 7)
- NCR3 (natural cytotoxicity triggering receptor 3)
- ADSL (adenylosuccinate lyase)
- CEP57 (centrosomal protein 57)
- PMP22 (peripheral myelin protein 22)
- DICER1 (dicer 1, ribonuclease III)
- UTP14A (UTP14A small subunit processome component)
- CDK10 (cyclin dependent kinase 10)
- CLEC4A (C-type lectin domain family 4 member A)
- ATP5PF (ATP synthase peripheral stalk subunit F6)
- PPIA (peptidylprolyl isomerase A)
- FAM149B1 (family with sequence similarity 149 member B1)
- BTBD2 (BTB domain containing 2)
- HSP90B1 (heat shock protein 90 beta family member 1)
- CD163 (CD163 molecule)
- GLP2R (glucagon like peptide 2 receptor)
- TM4SF1 (transmembrane 4 L six family member 1)

Down-regulated or lower (45):
ALDH9A1, ALDOA, AMIGO2, ASAP3, ASIC2, ATF7IP, BABAM2, C11orf71, CAPNS1, CCDC59, CENPS, CHL1, CLEC1B, CMPK1, CNOT7, COBLL1, COMT, COPB2, CPNE3, DCAF6, DFFB, DTX2, DUSP4, EIF4A1, ETF1,
FAM131B, FN1, FPGS, GABRR2, HFE, HLA-DMA, HNRNPL, HTR3A, MLLT11, MTERF3, NR4A2, PPIL2, PRCP, PRDM4, PTMA, RMC1, RUVBL1, SKIC2, ZDHHC6, ZNF91
